Set: PF4
Species: Homo sapiens
Database: Harmonizome dataset LINCS L1000 CMAP CRISPR Knockout Consensus Signatures
Description: platelet factor 4. This gene encodes a member of the CXC chemokine family. This chemokine is released from the alpha granules of activated platelets in the form of a homotetramer which has high affinity for heparin and is involved in platelet aggregation. This protein is chemotactic for numerous other cell type and also functions as an inhibitor of hematopoiesis, angiogenesis and T-cell function. The protein also exhibits antimicrobial activity against Plasmodium falciparum. [provided by RefSeq, Oct 2014] (NCBI Entrez Gene Database, 5196)
Link: https://ncbi.nlm.nih.gov/gene/5196
Set type: gene perturbation
Association: gene-gene associations by differential expression of gene A following perturbation of gene B
Measurement: gene expression by L1000 assay

Increased expression (249):
GNAS, XIC, ABHD4, EPCAM, ASPN, TM4SF1, CXCL14, MMP7, AKR1C3, AMIGO2, COL11A1, SLC26A2, MFAP5, LUM, OLFM4, PERP, CTSK, CXADR, AKR1C2, KRT18, KRT19, IFI6, CLTB, SAT1, IFI27,
TCIM, CDH1, TOB1, DSP, QPCT, SIK1, MAP1LC3B, KRT8, DCHS1, COMP, S100A10, COL5A2, PIK3R1, ECM1, SPINK1, ATF3, CASP10, BBX, TPD52, RIPOR2, AKR1C1, LPAR6, PLAT, IKZF1, MERTK,
ISG15, HACD1, TGIF1, COL10A1, TGFA, CHP1, HERC6, SERINC5, EIF2S3, TXNDC9, MBL2, AHNAK2, ROBO1, HLA-B, CDKN1A, CADM1, NT5E, CIDEC, ADH1B, SORBS1, VGLL4, NPC2, GSN, TXNIP, SERPINA1,
MAF, ITGAV, TFPI2, MFGE8, MIR22HG, AGR2, GLS, GCNT3, KANK1, CHRDL1, CRISPLD2, SPOCK1, ISG20, EIF5A, FNDC3B, CDCA4, GPNMB, CTSE, POLR2D, MX2, MICAL2, LAMC2, POSTN, PLEKHB1, GULP1,
THBS2, PHLDA3, GNA11, SFRP4, CD9, ABCA8, JUP, PLLP, SPINT2, IL1R1, GPRC5A, ATP1B3, HTR2B, PLS3, LEPROT, BMP2, LXN, IRS2, TSPAN13, GABARAPL1, REG1A, GPX2, TENT5A, LGALS13, PTER,
CD74, TBX3, EPYC, CLDN3, LPIN1, DHRS11, SULT1A1, TLR4, AKR1B1, REG1B, PIK3IP1, SPINK4, DDX42, MAPKAPK5, RBMS1, MYO6, BTG2, MMP11, ARID4B, MAP4K4, CDH17, CTSV, AOC3, C1QTNF3, SULT1A2,
ACVR1, ADGRG6, SMAD7, SPP1, ZEB2, OAT, ACSL5, NR0B1, BAZ2B, SC5D, TRIM38, EPB41L4B, TEX10, PPIC, ADIPOQ, COBLL1, VAMP8, TPSAB1, NPY1R, TNFRSF10B, MBNL2, RPS27L, DMTF1, GAS7, AVPI1,
PCK1, REG3A, FAM13B, DYNLL1, ANXA4, PELI2, CHMP4A, APOB, NR1D2, ATP6V1G1, DEFA5, SORL1, GABRP, HLA-C, HLA-F, ZMAT3, UPP1, PFKFB3, KDSR, INHBA, GSTP1, NKX2-1, ELK3, ID1, CEBPB,
NUTF2, PON2, PIK3CD, HACD2, SPARC, PROM1, IGFBP6, EGFL6, NQO1, MXRA5, PARP12, BTG3, DKK1, NEDD9, HLA-A, DDX3X, LGALS3BP, PTP4A1, SCPEP1, ANXA1, MITF, GNG11, OSBPL10, P4HA2, ITGB4,
C3, HEPH, CBFB, TMBIM1, MTF2, PHYH, KRT7, FNTA, DSG2, BIRC2, FABP1, PLAU, VPS35, LIMS1, POLDIP2, SNAI2, ZG16, F3, CNIH4, KRAS, MUC2, CD36, SUGCT, TP53I3

Decreased expression (250):
RPS4Y1, KDM5D, EIF1AY, CA12, GATM, CA2, TMSB15A, OXA1L, RTN2, SERPINB4, S100A7, ENPP2, MEIS2, POLE2, LAMP5, RGCC, NUSAP1, GLUL, FLNC, COXFA4L2, SERPINB3, NREP, CHI3L1, PTN, STMN2,
DLK1, HBB, PRC1, OLFM1, PKIA, EREG, NEFM, LIG1, DDX3Y, NETO2, CLU, PENK, KIF20A, AGT, IGFBP2, PBX3, FASN, SNAP25, NES, TFF3, BBOX1, TTC39A, SLC4A4, HMGCS2, TTN,
EGLN3, ARG1, LTBP1, ARID4A, DNAJA3, ANGPT2, CA9, ARID1A, SETBP1, SNCAIP, S100A9, CALML5, TNNT1, CALB1, STC2, SRGN, ADGRL2, DBF4, TSPAN5, KLHDC8A, HMGCS1, PEG10, TIMM9, BCL11A, DAXX,
IDH2, MAPT, RFTN1, GPM6A, FCER2, DCLK1, CCNA2, HILPDA, FAM107A, KCTD12, TRIB3, HAL, ZFPM2, MYBPC1, UPB1, RET, LY6D, RNH1, KRT1, PBK, USP9Y, SRP72, LRIG1, PLEK, EPHB2,
GUCY1B1, BEX1, C7, SLC39A6, LRRN3, MKI67, CX3CR1, GUCY2C, PCLAF, MAP3K5, PEX6, EFEMP1, P4HB, HBD, GAP43, VSNL1, SELENBP1, MEIS1, MAD2L1, HSPA4L, SELENOW, DLGAP5, CNPY3, IGFBP4, HOXB6,
PRR16, VWF, RHOB, MYL1, NAV3, NSD2, BIRC5, FANCG, GPR37, SEC14L1, SLC1A3, CACNA2D2, RGS3, PXMP2, AUTS2, ACTC1, FGFR1, ANXA6, MARCKS, PF4, GPR88, FBL, GBA1LP, PPP3CB, NOD2,
CNTNAP2, BNC2, NKG7, CIT, TNNI1, GAL, STEAP1B, COPS6, OBSL1, RACGAP1, FGR, LORICRIN, VCAM1, TPX2, ARHGDIB, XCL1, MRPS27, TNC, MCM5, MNDA, MEG3, EEF1A2, DOP1B, CDHR1, KIF11,
CDC25B, DMAC2, CCNB1IP1, NR2F1, POLR3B, TMEM176B, THSD7A, SOX11, ITPR1, RBFOX1, NCAPG, HMGB2, KLHL41, BANK1, ATP2B2, AMMECR1, CD248, DNMT1, TFR2, WNT5A, SOBP, PLXNA2, PDE4B, MED22, SNRPA,
RTN1, SHMT2, ASPM, VEGFA, MYL6B, CST7, H2AZ2, KIF23, ASMTL, PI3, MUC5B, BUB1B, AQP5, TEAD4, INHBB, RLIG1, PI4KA, TMEM176A, ZNF22, COLEC11, ESM1, MYBL2, UGCG, ZFHX4, MCM6,
NDRG2, TRMT5, CEP15, ZBTB18, PPP1R13B, RBFOX2, TBL1X, CSK, SLC1A5, AGTR1, YEATS4, ANXA10, NNAT, FIS1, PRPF8, LIMA1, LMNB2, MYL11, RRM2, LSM5, BCAT2, MID1IP1, ARHGEF10L, PITX2, KCNJ15
